Silodosin
Homo sapiens, Harmonizome dataset DeepCoverMOA Drug Mechanisms of Action

Link: https://pubchem.ncbi.nlm.nih.gov/compound/5312125
Set type: drug perturbation
Association: gene-small molecule associations by differential expression of gene following small molecule perturbation
Measurement: protein expression by mass spectrometry

High expression (100):
ZNF449 SERF2 METAP2 MACIR ENTPD2 ERICH5 ZNF91 PDE4DIP TIGD2 RPL31 PJA1 R3HDM4 TNXB IGFBP6 IL17RB ZNF805 NDFIP1 PRR5 KRIT1 KIAA0586 PSEN2 UBQLN2 LANCL3 ZNF503 H1-0
RAC1 CAPN6 DBF4 MCFD2 ARHGAP44 UBQLN1 KIAA0753 RPLP1 KCTD18 MYOM3 PPP1R2B VWA5A MYL6 HGH1 NFYA ADGRF1 EYS SPTBN5 PLEKHG2 DST DYNC2I1 PEX19 DOCK3 FOXP1 RPL23A
CSTF2 PMF1 L1RE1 CYB5A ZNF275 CCDC112 RPE TMEM179B RFNG NHP2 H1-3 ZNF280B YAP1 ELF4 IMMT PCLO HMCES IGFN1 LIME1 DCBLD1 TMEM101 PPARD GCNT1 RNFT2 EIF4E2
ARHGDIB SH3BGRL2 DERPC H3C1 CTSV SON LRIG2 GRAMD2B GGT1 PEMT ENO1 MANEA PEDS1 DNM1 AGTPBP1 DENND5A BLOC1S5 FANCF ZNF296 EPDR1 HTD2 BTBD7 CEP89 ALK ATP6V1F

Low expression (100):
SBSN BCOR NPHP1 PRDM16 SHPRH ABHD18 ACTBL2 CREG1 HOXA7 DNAH12 CYP4V2 AZGP1 H1-6 IPMK NGFR XBP1 CFAP410 SRRD ZDHHC9 NFE2L1 TCEA2 TNFRSF1A VWA1 ITGB2 PRR36
PIGL FLNA SLC6A8 FAM171B ZNF746 CBX7 ABHD17C C6orf141 RAB5IF VMA21 STOML1 SPCS1 SNTA1 ZNF394 GSTZ1 CDC25B PUM1 DUS4L TTYH3 HERC3 HBA1 HFE SEC61B MTF1 BCL2L12
ZSCAN25 YIPF1 LYST IFITM3 PACRGL PDE3B RNF169 LRRC58 SP4 NMU FSTL1 MED22 CPEB2 ZNF385B ARHGEF35 ATMIN LZTS1 MROH6 RAB36 PCSK5 NAV2 ZNF787 RUFY3 LIAS C2orf72
CCDC110 SLC16A6 RPUSD1 MYL3 DEAF1 XDH CNST TMCO1 SELENOW E2F2 NFKBIE MUC16 NECAB3 RBM4B MPZL2 ORMDL1 GLRX5 DESI1 RGN CCDC97 CSNK1G1 ARL5A DNAJA3 HELQ CCNDBP1
